# Gallic acid (hydrate)_Panc 03.27

Organism: Homo sapiens
Source: Harmonizome dataset Tahoe Therapeutics Tahoe 100M Perturbation Atlas
Set type: drug perturbation
Association: gene-drug perturbation associations by differential expression of gene following drug perturbation
Measurement: gene expression by RNA-seq

Gallic acid (hydrate) perturbation in Panc 03.27 cell line (Tahoe Therapeutics)

Increased expression (100):
TPT1, PARP14, RNF213, HSP90AB1, RPL23, ASPH, HSP90AA1, STAT1, TMSB4X, SVIL, MACF1, MAML2, CD44, TPM4, AGAP1, ARHGAP5, ITGA2, FUT8, FN1, INPP4B, ARHGEF3, YWHAZ, GBE1, SYT14, EIF2AK2,
MX1, ZBTB20, PTMA, CALM2, LMO7, RPS8, IFIT3, RIGI, SQSTM1, RPL37A, JARID2, SLCO3A1, SP100, RPS3, PLOD2, TXNIP, RPS6, ERC2, INTS6, RAD51B, IGF2BP2, LAMA4, HMGA2, LPP, NAV2,
HNRNPU, IFI27, FMNL2, MAP4K4, RPL35A, MX2, HDAC9, MEF2A, RICTOR, RPS12, PLAUR, IMMP2L, TANC2, RPS19, PLEKHA5, MAML3, SAMD4A, RUNX1, PRELID2, BBX, ENO1, DDX60, SYNE2, MT2A, GULP1,
AFDN, KTN1, SPATS2L, IFI44L, IFIH1, BACE2, PLSCR1, ADAMTS9, TNFSF10, SOX4, ATXN1, IFI44, FTL, SULF2, HNRNPA2B1, ITGB1, ITGA6, SH3KBP1, LRRFIP1, RPL31, LAMC2, ACTG1, DST, EPSTI1, DSPP

Decreased expression (100):
GAPDH, MUC4, KRT17, GPRC5A, EGR1, EPS8, WWC1, LOC112694756, ARHGAP29, DIAPH3, TGM2, PHLDB2, TNFRSF21, ECT2, FTH1, RASAL2, CCNL1, POTEF, THBS1, LATS2, TSC22D2, NCEH1, SPAG9, SHROOM3, PPDPF,
COPA, FAM3C, DLC1, UGCG, TAPBP, SMC4, IL1RAP, PABPC1, BHLHE40, NEDD4L, KPNA4, TXNRD1, ATP11B, MIS18BP1, PIK3C2A, ATP5F1B, GOLGA4, NRIP1, NR3C1, BCAR3, BRD2, ANLN, HIF1A, DSCAM, MUC16,
COPB1, ITGB4, C3, TFG, SMURF2, P4HB, PSME4, OSMR, COBL, TRA2B, LY6E, DLG1, MATR3, BCL2L1, DDAH1, CLINT1, MAL2, NDUFV2, PDLIM5, RTN4, BAZ2A, MKI67, ANKRD33B, FOSL1, PAN3,
DENND4A, RBM33, MAP2K4, ADGRG6, SEC31A, IL6ST, ADAM9, RBMS2, NDFIP2, CLTC, FAR1, NEK7, KIF18A, ETNK1, LRRFIP2, SLC20A2, ACTN4, HIVEP2, FHIP1A, HERC1, MARCHF6, STK24, HACD2, MYC, TGFB2
